CRCGN013_HEPG2_24H:J01
Homo sapiens, Harmonizome dataset Carcinogenome Chemical Perturbation Carcinogenicity Signatures

3,3'-dimethoxybenzidine.2hcl 40.2 um perturbation at 24 h in HEPG2 (Carcinogenome)

Set type: small molecule perturbation
Association: gene-small molecule perturbation associations by differential expression of gene following small molecule perturbation
Measurement: gene expression by L1000 assay

Increased expression (30):
CHMP6, CHN1, SSBP2, GNAI1, ABCC5, TREM1, MSRA, PCK2, TRIB3, ADRB2, RRAGA, MTHFD2, PPARG, NPDC1, CCL2, CXCL2, MLLT11, DNMT3A, SNX7, CASP2, RRS1, SFTPB, DDIT4, MYLK, TPD52L2,
DNAJB2, MKNK1, UGDH, AGPAT4, SKIC2

Decreased expression (26):
LDHD, ST6GALNAC2, CDC20, PPP2R5E, NT5DC2, ARID5B, ZNF274, MAPK13, CD320, IARS2, ADI1, HSD17B11, PCNA, TM9SF3, CRYZ, RGS2, HLTF, TCTN1, GNAS, CRK, TARBP1, UBE2C, TNK1, HMGCS1, ICAM3,
PRSS22
